Gene list: Pimozide_SW 1088
Species: Homo sapiens
Database: Harmonizome dataset Tahoe Therapeutics Tahoe 100M Perturbation Atlas
Description: Pimozide perturbation in SW 1088 cell line (Tahoe Therapeutics)
Set type: drug perturbation
Association: gene-drug perturbation associations by differential expression of gene following drug perturbation
Measurement: gene expression by RNA-seq

Increased expression (100):
- GAPDH (glyceraldehyde-3-phosphate dehydrogenase)
- FTH1 (ferritin heavy chain 1)
- COL6A3 (collagen type VI alpha 3 chain)
- TGFBI (transforming growth factor beta induced)
- TENT5A (terminal nucleotidyltransferase 5A)
- ERO1A (endoplasmic reticulum oxidoreductase 1 alpha)
- ATP13A3 (ATPase 13A3)
- STC1 (stanniocalcin 1)
- AKAP9 (A-kinase anchoring protein 9)
- IL6 (interleukin 6)
- SLC2A1 (solute carrier family 2 member 1)
- ETS1 (ETS proto-oncogene 1, transcription factor)
- CEMIP (cell migration inducing hyaluronidase 1)
- YEATS2 (YEATS domain containing 2)
- HOOK2 (hook microtubule tethering protein 2)
- FOXJ3 (forkhead box J3)
- FNIP1 (folliculin interacting protein 1)
- PHLDA1 (pleckstrin homology like domain family A member 1)
- UGCG (UDP-glucose ceramide glucosyltransferase)
- EEF1G (eukaryotic translation elongation factor 1 gamma)
- LOC112694756 (uncharaterized LOC112694756)
- DSCAM (DS cell adhesion molecule)
- HYCC1 (hyccin PI4KA lipid kinase complex subunit 1)
- EGR1 (early growth response 1)
- PDPK1 (3-phosphoinositide dependent protein kinase 1)
- NKD1 (NKD inhibitor of Wnt signaling pathway 1)
- C1D (C1D nuclear receptor corepressor)
- HNRNPC (heterogeneous nuclear ribonucleoprotein C)
- TOP2A (DNA topoisomerase II alpha)
- UBA6 (ubiquitin like modifier activating enzyme 6)
- MMAB (metabolism of cobalamin associated B)
- NAMPT (nicotinamide phosphoribosyltransferase)
- MYADM (myeloid associated differentiation marker)
- ELL2 (elongation factor for RNA polymerase II 2)
- STK10 (serine/threonine kinase 10)
- UBR4 (ubiquitin protein ligase E3 component n-recognin 4)
- TM4SF1 (transmembrane 4 L six family member 1)
- ARRDC3 (arrestin domain containing 3)
- AKAP12 (A-kinase anchoring protein 12)
- NDRG1 (N-myc downstream regulated 1)
- AP3B1 (adaptor related protein complex 3 subunit beta 1)
- PNISR (PNN interacting serine and arginine rich protein)
- TMEM165 (transmembrane protein 165)
- KDM5B (lysine demethylase 5B)
- PLOD1 (procollagen-lysine,2-oxoglutarate 5-dioxygenase 1)
- BIRC6 (baculoviral IAP repeat containing 6)
- GNAI3 (G protein subunit alpha i3)
- MARCHF7 (membrane associated ring-CH-type finger 7)
- RAB6A (RAB6A, member RAS oncogene family)
- BDP1 (BDP1 general transcription factor IIIB subunit)
- UBE2D3 (ubiquitin conjugating enzyme E2 D3)
- YTHDC1 (YTH N6-methyladenosine RNA binding protein C1)
- AFF4 (ALF transcription elongation factor 4)
- OXSR1 (oxidative stress responsive kinase 1)
- AP3S1 (adaptor related protein complex 3 subunit sigma 1)
- AP1G1 (adaptor related protein complex 1 subunit gamma 1)
- SF3B1 (splicing factor 3b subunit 1)
- L1CAM (L1 cell adhesion molecule)
- ANKIB1 (ankyrin repeat and IBR domain containing 1)
- TANK (TRAF family member associated NFKB activator)
- MARCHF6 (membrane associated ring-CH-type finger 6)
- FAM13A (family with sequence similarity 13 member A)
- VEGFA (vascular endothelial growth factor A)
- INSIG2 (insulin induced gene 2)
- GFPT1 (glutamine--fructose-6-phosphate transaminase 1)
- TMEM263 (transmembrane protein 263)
- NSD3 (nuclear receptor binding SET domain protein 3)
- COG6 (component of oligomeric golgi complex 6)
- SRP72 (signal recognition particle 72)
- SRP54 (signal recognition particle 54)
- COG5 (component of oligomeric golgi complex 5)
- CIRSR (corepressor of RBPJ and splicing regulator)
- SFTPA2 (surfactant protein A2)
- BUB3 (BUB3 mitotic checkpoint protein)
- TBC1D23 (TBC1 domain family member 23)
- DIDO1 (death inducer-obliterator 1)
- USP48 (ubiquitin specific peptidase 48)
- PCCA (propionyl-CoA carboxylase subunit alpha)
- ANKRD17 (ankyrin repeat domain 17)
- LASP1 (LIM and SH3 protein 1)
- TNRC6A (trinucleotide repeat containing adaptor 6A)
- YME1L1 (YME1 like 1 ATPase)
- SUCO (SUN domain containing ossification factor)
- PCNX1 (pecanex 1)
- BTRC (beta-transducin repeat containing E3 ubiquitin protein ligase)
- TNPO3 (transportin 3)
- CBFA2T2 (CBFA2/RUNX1 partner transcriptional co-repressor 2)
- USP15 (ubiquitin specific peptidase 15)
- ANLN (anillin, actin binding protein)
- ERRFI1 (ERBB receptor feedback inhibitor 1)
- COPA (coat protein complex I subunit alpha)
- MMP2 (matrix metallopeptidase 2)
- EIF1 (eukaryotic translation initiation factor 1)
- BCAR1 (BCAR1 scaffold protein, Cas family member)
- TRPC4AP (transient receptor potential cation channel subfamily C member 4 associated protein)
- FAM13B (family with sequence similarity 13 member B)
- PARD3 (par-3 family cell polarity regulator)
- TNKS (tankyrase)
- ARFIP1 (ARF interacting protein 1)
- MT2A (metallothionein 2A)

Decreased expression (100):
IGFBP3, TMSB10, VIM, FN1, COL1A1, SERPINE2, PTMA, CALD1, COL1A2, TIMP3, MAP4K4, SERPINE1, CD44, PSD3, EXT1, CDK6, AHNAK, KCNMA1, CXCL8, ENO1, POTEF, DPYD, RRBP1, F3, GRB10,
HSPA5, CAV1, SDC4, GLS2, TRIO, CALU, DST, P4HA2, FBXL7, TPT1, ZFAND3, ERC2, RTN4, RAD51B, GLIS3, VEGFC, PRKCA, ASPH, TAS2R14, ATXN1, PLOD2, MACF1, TPM4, HSP90AB1, HSP90AA1,
MYO10, RBMS3, TXNIP, MEF2A, ZSWIM6, BRAF, PPFIBP1, SMURF2, ZC3HAV1, COL4A2, COL5A1, UBC, FBN1, PLCB4, LIMS1, ATRX, TRPS1, CDH13, MYLK, MYOF, PRELID2, WTAP, PRSS23, SEMA5A, IMMP2L,
RBMS1, AKT3, BASP1, FEZ2, TNS3, PABPC1, COL5A2, MAP4, IGFBP5, MKLN1, SSBP2, ITGAV, QKI, HNRNPH1, ACTG1, APLP2, TMSB4X, TPM1, GSE1, TEAD1, PTPRK, PTPRM, CLIC4, CHD9, EXOC4
